Organism: Homo sapiens
Source: ChEA3 benchmark signatures
Content: genes that go up after a single transcription factor is knocked out, knocked down or overexpressed (GEO study)

Genes (255):
ABCA1, ABHD2, ADAM19, ADCK1, AGO4, AHNAK, AKR1C3, AMD1, AMPD3, ANKRD13A, ANTXR2, ANXA5, AOX1, APBB2, ARB2BP, ARFIP1, ARHGAP18, ARHGEF26, ATOSB, AVL9, AXL, B3GALT5, B4GALNT3, BDKRB1, BMP2K,
BTBD3, C1QTNF6, C1QTNF9B, C5, CABLES2, CALB1, CALB2, CAP2, CARD11, CASP7, CAVIN1, CCDC80, CD22, CD274, CD44, CDC6, CDK2, CDK6, CGN, CHIC1, CHRNB1, CHST11, CHST4, CMKLR2, CMTM3,
CRIM1, CSNK1D, CTNNAL1, CUTC, CYP24A1, DENR, DHRS9, DPP9, DPY19L1, DPYSL3, DUSP4, DYRK2, E2F7, EDEM3, ENTPD7, EPB41L4B, EVI2A, EVI2B, F13A1, FAXDC2, FBXL12, FCHO2, FGF1, FGFBP1, FHIP2A,
FIGNL1, FNTB, FOXA2, FRMD6, FSIP2, G0S2, GALNT3, GALNT5, GBA1LP, GBP3, GCLM, GEMIN5, GJB3, GNE, GNPDA1, GNPNAT1, GOLT1B, GPAT3, GPR137C, GPR87, GSKIP, H2BC11, HACD1, HBEGF, HIPK3,
HLA-DOB, HMOX1, HPGD, HTR1D, IFIH1, IFIT2, IL17RE, ISG20L2, ITGA5, ITGA6, ITGB2, JCAD, JPT2, KCNAB2, KCTD14, KIAA0040, KLF11, KLF2, KLF6, KLRC4-KLRK1, KRT10-AS1, KRT6A, KRT6C, KRT81, LAMC1,
LCP1, LGALS9C, LIMD1-AS1, LMLN, MACF1, MAMLD1, MAPKAP1, MAPRE1, MARCHF4, MBL2, MBNL1, MDFIC, MELTF, MICAL2, MLPH, MOB3C, MOCOS, MPZL3, MRPS28, MTAP, MTF1, MTMR6, MTO1, NAV3, NCF2,
NFE2L3, NPR2, NT5E, OR51E1, OTUD4, OTUD6B, OXSR1, PAGE2B, PARG, PDCD1LG2, PDGFC, PHLPP2, PIP4P2, PLEKHB2, PLGRKT, PLK2, PLSCR4, POLR1F, POLR3G, PPP2R1B, PPP6R3, PRECSIT, PRR14L, PSKH1, PTGER4,
PTPN14, PTPN22, PYGB, RAB31, RAB3B, RAB8B, RABGEF1, RAC2, RAD51, RAP1B, RBBP5, RCHY1, RFFL, RHOD, RNF141, RP2, RPL34-DT, SALL2, SAMD9, SAR1B, SCARNA9L, SEMA7A, SERHL2, SERPINB5, SERPINB7,
SERPINE1, SERTAD3, SEZ6L, SFN, SFXN1, SH3D19, SLC35A1, SLC46A3, SMAP2, SMARCA5, SNAI2, SNORD61, SPDEF, SPHK1, SPRR2E, SPSB1, SRD5A1, SREK1IP1, ST3GAL1, STK38L, TBC1D2, TBC1D2B, TGM2, TGM4, THRB,
TMC7, TMEM255A, TMEM70, TNFAIP1, TNFRSF10A, TNFRSF10B, TNS4, TPRG1L, TRIB2, TTPAL, TXNDC12, UBE2E4P, UBE2V1, VIM, VPS26C, WDFY1, WNT7B, YWHAH, ZBED2, ZCCHC24, ZEB1, ZFHX3, ZIK1, ZNF107, ZNF268,
ZNF426, ZNF578, ZNF678, ZNF699, ZNF92

Experiment: ETS2 KD HUMAN GSE43459 CREEDSID GENE 156 UP
